Set: PLD4
Species: Homo sapiens
Database: Harmonizome dataset LINCS L1000 CMAP CRISPR Knockout Consensus Signatures
Description: phospholipase D family, member 4.  (NCBI Entrez Gene Database, 122618)
Link: https://ncbi.nlm.nih.gov/gene/122618
Set type: gene perturbation
Association: gene-gene associations by differential expression of gene A following perturbation of gene B
Measurement: gene expression by L1000 assay

Increased expression (250):
AQP3 CSTA ACTG2 S100A9 GRB7 TACSTD2 TNFSF10 IFI27 KRT14 KRT15 H2BC5 S100A8 GABRP HSPB8 TCN1 KRT13 KRT5 CD36 KRT17 SERPINF1 COG7 DIPK1A HEY1 FXYD3 IFI44L
IKBKE STK10 APOD TBX2 TRIM29 CRYAB HSPA6 KRT6A WFDC1 TRIM14 IFIT1 LITAF ADM LGALS3BP ISG15 MSMB S100P SLC2A5 LPAR6 CEACAM1 KMO RET EDNRB MARCHF3 RGCC
CEACAM6 MX1 LYPD3 ISG20 NEFH PCNA GSDMB SLC2A1 FRS2 ASS1 TENT5A IRS2 IL1RN MX2 XPO7 CHP1 CHGB GJA1 SORBS1 TFF1 LCP1 CXADR ZMYM2 CALML3 FABP4
CXCL8 GPX2 C3 SERPINB5 ABCG2 TSPAN1 KRT7 IFI44 DENND1B H2AC6 IFIT3 IRF8 RTN2 DES PDZK1IP1 LTF COL15A1 PDE8B SERPINB1 GYPC GALNT14 CD14 PYCARD ALOX5AP CREB3L1
AMMECR1 SLPI SPRR3 IFI16 SERPINB4 TCTA SERPINB2 RNF125 PITX1 MAF CST1 GPX3 PHLDA1 BHMT AKR1C2 VEGFA RSAD2 CST4 VLDLR MPHOSPH8 MCAM PHLDA2 MMP1 STAT6 MYO1B
HSPA1A RARRES1 PIP DSG3 OAS2 PTEN OCRL OLFML2A CDKN2A RPS4Y1 KRT6B CNN1 MAN1A1 GBP2 ARNT2 L1CAM TGFBR3 ANOS1 SLC4A1 H1-2 PRSS21 AGTR1 SCGB2A2 MAP3K8 PLN
TMEM158 RGS10 RB1 ENTPD3 CDH1 RASL12 PLEK2 CAMK2N1 TP63 ATP8B4 LXN PGAP3 ZNF589 CXCL5 NELL2 OAS1 SERPINB3 TFPI GNA13 MMP10 KLF6 NPL CX3CL1 RSL1D1 MCL1
BAG3 PI3 CXCL1 EGR2 LETMD1 INA GADD45A LMCD1 COXFA4L2 GPRC5A ITGA1 CHMP4A SPRR1B MAOA EIF5 CXCL10 COL7A1 MAN1C1 TGM2 CANX VSNL1 FGF13 SNAI2 DDIT3 PSCA
OASL SV2B GLA PTGER2 KLF4 PTGER4 SLC15A2 NMRK1 AKR1C1 AOC3 MYH11 OSBPL10 IL6 A2M PARP8 PCOLCE2 H2BC12 GPR87 IDO1 S100A7 SERPINA3 CCL5 STATH NEFM GZMA
PTPN7 PPP1R15A LINC00623 SYNM USP18 STAM BASP1 SPIB NMD3 TIMP4 SLC27A2 XAF1 SPATS2L HOXA10 TRIM22 NR2F2 LUM PDE4B RTP4 WNT5A EDNRA NPIPB3 STC1 OXA1L CCNB1IP1

Decreased expression (249):
SIRT3, ZBTB18, CHI3L1, UCHL1, IARS2, MYO6, COMP, DPYSL2, TLCD3A, FUCA1, IFITM2, ALDH2, H1-0, NRN1, GLS, CRLF1, MEF2C, BLTP2, CTSZ, CD320, CADM1, EPHB2, RNASE1, GPSM2, NPC2,
ITGBL1, ELN, MYO5C, SCG5, LYPD1, MDK, DHCR7, ZSCAN18, ZNF423, CDCA4, CLU, SLIT2, EPHX1, POLR2L, SLC39A4, FZD6, CCN2, EFNB2, SC5D, FIS1, FGFR3, VPS72, PFN2, DLK1, CHKB,
GALNT10, NINJ2, TPSAB1, MDFIC, ICAM2, CCP110, FAM171A1, ADD3, NSD2, LAPTM4B, EREG, DHCR24, FSTL1, SOX17, TYRP1, PDP1, HMGB3, TCEAL9, TMEM106C, COL2A1, MAGED1, LGALS1, MYBL1, ADGRA3, PSRC1,
ARID4A, BNIP3, GALNT1, ANP32E, ID1, TMEM106B, PRR7, NPY, ALCAM, IFT57, LDOC1, HMGB1, LRRC15, FOLR1, POU2AF1, IFITM3, DIRAS3, DDHD2, CMTM6, PON2, RPS6KA2, LRIG1, TCF4, CDC20, ERBB4,
CHMP6, FGFR1, PDGFRL, TMEM231, GAS6, PENK, SLC26A2, MICAL2, GMPR, PTP4A3, DOCK1, IRX5, NRGN, SLC26A3, SHTN1, MYO1D, TNS3, COL6A1, NMU, EMX2, ARMCX2, GCA, TOX, RAP2A, SEL1L3,
HNRNPL, SRP9, CCDC92, HPF1, CLGN, MLF1, CD9, PRRC2A, TACC3, COL11A1, BIN1, ARHGAP29, SH3GLB2, ABCC4, EMP3, KIF2C, VPS13C, ANXA5, COQ2, NIPSNAP2, CSF2RB, LPAR1, RASGRP1, LOXL1, PITX3,
LGR5, ANXA3, IGFBP2, APH1A, TSPYL4, RTL8C, DAPK1, MYB, HAS2, SYNJ2, BGN, MN1, GBE1, IL13RA2, RAB2A, IMPA2, SLC30A9, CEBPA, PBK, HNRNPA0, JUND, ZFHX4, NFIC, COL4A3, SPA17,
LAMP2, PTOV1, CIT, CPVL, ZFP36L1, ALB, PSMD13, UBE2S, SORBS3, AZF1, ABHD4, YPEL1, MT1E, ASCL1, BANK1, GLG1, METRN, ECI2, HMGN3, CST3, THYN1, LRBA, GNG10, PRKDC, NPTX2,
CTSV, NSMF, USP4, THOC6, LRRC17, STK39, HBS1L, GRAMD1C, CEP55, ISYNA1, CSTPP1, FAM3C, NEK2, DVL1, FUT8, TBC1D16, CEP70, TMEM14B, NKX2-1, CD151, ALDOA, ERH, MCUB, AUTS2, GOLGA7,
GAMT, HSD17B12, ATP5ME, MET, GNAO1, PFKM, BCAT2, DPY19L4, PNPLA6, DAZAP1, TMEM38B, DOCK9, MGAT4B, TUBA1A, DACH1, FOXJ1, DLGAP5, VEGFB, QKI, DUSP7, PTPRD, ZCCHC14, CPSF1, PDGFC
